Organism: Rattus norvegicus
Source: Enrichr library DrugMatrix
Set type: genes differentially expressed in rat or human cells and tissues after a compound
Resource: https://ntp.niehs.nih.gov/drugmatrix/

Up-regulated or higher (284):
Abtb2, Acsl1, Acta1, Adamtsl4, Adora3, Adprhl1, Adra1b, Adra2b, Ahdc1, Alas1, Alox15, Anpep, Anxa2, Anxa5, Ap2m1, Araf, Arhgap21, Asic3, Asxl1, Atp5mc2, Atp5mf, Atp5pb, Atp5po, Baat, Bach1,
Bag3, Banf1, Bri3, Bsg, Btbd8, Bzw1, C7h22orf23, Capn15, Casq2, Ccdc80, Ccng1, Ccr5, Cd36, Cdc42, Cdh13, Chst10, Ciapin1, Clic2, Clpp, Cnn3, Cnppd1, Col4a5, Col5a1, Col6a1, Coq7,
Cox6a2, Cox8b, Csde1, Cspg4, Csrp3, Cycs, Cyp1b1, Cyp4b1, Dapk1, Dcn, Ddi2, Ddx6, Dek, Dhrs7c, Dmac1, Dusp2, Echs1, Eci3, Egln1, Ehd4, Eif3h, Eif4g2, Eif5b-ps1, Enpep, Ephx2,
Faap24, Fabp4, Fam111a, Fbln2, Fh, Fhl1, Fhl2, Fkbp1a, Flna, Folr1, Foxa3, Fxyd2, Fyttd1, Gadd45a, Gatad2b, Gatm, Gclc, Gda, Ghdc, Gldc, Glod5, Glul, Gpx3, Gsta2, Gstt3,
Hao2, Hip1, Hltf, Hmga2, Hpn, Hrg, Hspb6, Hspb8, Hypk, Ibsp, Id1, Id3, Idh3g, Ifngr1, Inhbe, Itga7, Ivns1abp, Jup, Kcnk3, Kcnt1, Khk, Klc4, Kmt2b, Kmt2e, Lamp1,
Lamtor1, Lcp1, Ldhb, Lmcd1, LOC100125365, Lrp2, Maf1, Mag, Man1c1, Map1a, Map2k5, Mat2b, Mbtps1, Mcee, Med1, Mfap5, Mgp, Mims1, Mmp14, Mmp2, Morc3, Mrps5, Mtus1, Myl3, Mylk3,
Ndufaf8, Nedd4, Nedd8, Nek7, Nfib, Nipsnap1, Nlgn2, Nnt, Npm1, Nptxr, Obscn, Optn, Osbpl9, P2rx2, Pabir1, Papss1, Pck1, Pcmtd2, Pcsk7, Pcyt1a, Pecr, Pfkm, Phlda3, Phldb1, Pip5k1c,
Pklr, Pkp2, Plaat3, Plec, Pln, Plpp3, Poglut3, Popdc2, Ppfibp1, Ppm1f, Ppp1cc, Ppp1r18, Ppp2ca, Ppp3ca, Ppp3r1, Ppp4r3a, Prdx1, Prdx2, Prph, Psma6, Psmb3, Psmb7, Psmd11, Psme4, Ptp4a3,
Pts, Qki, Rab11fip5, Rack1, Rai14, Ramp2, Rbm10, Rbpms, RGD1561181, Rpl29, Rpl32, Rpl39, Rps15, Rps17, Rps20, Rps7-ps20, Rps8, Rtn4, S100a4, S100a9, S100b, Sars1, Schip1, Scn4a, Sdhb,
Sdhd, Selenop, Sert1, Sesn1, Sgcb, Shank3, Slain2, Slc16a1, Slc25a20, Slc25a4, Slc3a1, Slc6a8, Slpi, Smad5, Sparc, Spcs3, Spop, Sptbn1, Srsf5, Stx4, Dst, Tacr1, Tbce, Tcf4, Tcp11l2,
Tff3, Tfg, Tgm2, Tle5, Tmem134, Tmem141, Tnf, Tnfsf12, Tns1, Tob2, Tpm1, Tprg1l, Tpsb2, Tpt1, Trak1, Trak2, Trim72, Tst, Ttn, Tuba1b, Txlnb, Txnip, Ube2r2, Ubqln4, Grp,
Uqcrc2, Usp2, Vegfb, Vipr1, Vps51, Wbp1l, Ybx1, Ywhag, Zfp638

Down-regulated or lower (315):
Abhd8, Acaa2, Acadl, Acadm, Acadvl, Acat1, Actr10, Adamts1, Afg3l2, Agl, Auh, Akt1, Akt2, Alas2, Aldh3a2, Alkbh3, Anapc11, Anapc5, Ankmy2, Ankrd13c, Anp32e, Ap1ar, Arl2bp, Arl8b, Atp1b1,
Atp2b1, Atp5f1a, Atp5f1c, Atp5f1d, Atp5mc1, Atp5mc3, Babam2, Bckdhb, Bola3, Btbd1, Btf3, Btg2, C20h6orf136, Calm3, Camk1, Card19, Cav1, Cavin3, Ccdc141, Ccdc47, Ccni, Cd74, Cdadc1, Cdc50a, Cdipt,
Cidea, Cisd1, Ckm, Cnot8, Col4a1, Col6a3, Commd8, Cops6, Cops9, Cox10, Cox14, Cox5a, Cox7a2l, Cox7b, Cpt1b, Crx, Cs, Cstb, Cul3, Cuta, Cxxc5, Ddc, Ddit4l, Depp1, Dlat,
Dnaja2, Dnajc9, Dnpep, Doc2g, Dpagt1, Dpp7, Dync1i2, Dynll1, Eef1b2, Efr3a, Eif5, Eln, Emc10, Emc2, Etfb, Fam162a, Fblim1, Fbxw11, Fgf9, Fitm2, Fth1, Fundc1, Gadd45gip1, Gars1, Gbe1,
Gja1, Gnb1, Grn, Grpel1, Guk1, Habp4, Hadh, Hcfc1r1, Hk1, Hmgn1, Hnrnpk, Hopx, Hprt1, Hrc, Hsd17b10, Hspa5, Hspa8, Hspe1, Htra3, Igfbp5, Inpp5a, Itpa, Kank1, Kgd4, Klc1,
Klf4, Kmt5a, Larp4b, Ldhal1, Lhfpl6, Lias, LOC100125371, LOC690109, Lsm5, Ltbp4, Marchf6, Mdh2, Med20, Mfge8, Mfn2, Mlycd, Mmp15, Mpc1, Mrpl11, Mrpl21, Mrpl27, Mrpl28, Mrpl30, Mrpl32, Mrpl41,
Mrpl42, Mrpl43, Mrpl45, Mrpl9, Mrps12, Mrps16, Mrps18a, Mrps23, Mrps25, Mrps35, Mrps7, Mtx2, Mxd4, Myadm, Mybpc3, Nap1l4, Ncbp1, Ndrg4, Ndufa10l1, Ndufa3, Ndufa5, Ndufb10, Ndufb5, Ndufb7, Ndufb8,
Ndufs2, Nek9, Neurl2, Nexn, Nfe2l2, Nme2, Nomo1, Nrep, Pacc1, Pacsin2, Pacsin3, Park7, Pcbp1, Pde4b, Pdk1, Pdlim3, Pdlim4, Pdp1, Penk, Pfdn5, Pgk1, Pitpnb, Plbd2, Plcg1, Pmpca,
Pola2, Pold4, Pole4, Pop5, Prkag1, Psma1, Psma2, Psma4, Psma5, Psmd4, Ptgr2, Ptpn11, Puf60, Pxmp2, Rab29, Rab2b, Ralbp1, Rbbp6, Rbis, Rere, Rhot1, Rnase4, Rnasek, Rnaset2, Rnf10,
Rnf114, Rnf7, Rnpep, Rnps1, Rpl10, Rpl12, Rpl23, Rpl6, Rpp14, Rps11, Rps19, Rps6, RT1-Da, Rtl8a, Rtn1, S100a13, S100a16, Sbk1, Scn7a, Scp2, Sdf4, Selenof, Selenow, Serbp1, Serf2,
Serpinh1, Sf3b2, Sh3bgr, Shb, Shmt2, Sirt5, Slc25a3, Slc30a9, Sln, Smap2, Snrnp27, Snrpb, Snw1, Sorbs1, Sparcl1, Spink8, Srsf11, Ssr2, St3gal6, Stk10, Stmn1, Sub1, Suclg1, Sulf2, Tagln2,
Tbca, Tcp1, Tfrc, Tigar, Timm10, Timm23, Tmem126a, Tmem147, Tmem14c, Tmem212, Tmem38a, Tmem65, Tppp3, Trex1, Trir, Trpc4ap, Tsc22d1, Tsen34, Tspan3, Ttc1, Tubb4b, Txn1, Uba2, Ube2b, Ubxn6,
Uqcrh, Use1, Vdac2, Vdac3, Vegfa, Wbp2, Wdr1, Wdr83os, Wsb2, Ythdf1, Ywhah, Zeb1, Zfand6, Zfp180, Zfp330

Gene set: Carvedilol-20 mg/kg in Corn Oil-Rat-Heart-0.25d
